ISOX
Homo sapiens, Enrichr library LINCS L1000 Chem Pert Consensus Sigs

Set type: genes differentially expressed after treatment with a drug or compound
Resource: https://maayanlab.cloud/sigcom-lincs/#/Download

Up-regulated or higher (247):
AAMDC, ABAT, ABCD3, ABCF3, ACAD8, ACOT7, ADCY9, ADRB2, AGT, AGTPBP1, AKAP12, ALAS1, ALDOC, ANKRD46, ANKS1A, ANXA6, AQP4, ARHGAP29, ARHGEF18, ARHGEF3, ARL3, ARL6IP5, ASCL1, ASMTL, ASRGL1,
ATG2A, ATP6V1D, BLVRA, CAMK2N1, CAP1, CAPZB, CCDC85B, CCND3, CD22, CDK7, CDKN1C, CEACAM5, CETN2, CGRRF1, CITED2, CLDN10, CLEC16A, CMC2, CNN3, COG5, CORO1A, CPD, CPNE3, CTR9, CYB5R1,
CYFIP2, DCTN3, DGKA, DHCR7, DHRS2, DNAJB1, DNAJC6, DSTN, DUSP14, DUSP5, DYRK3, EIF5B, ENAH, EPB41L2, EZR, FABP1, FADS3, FAM117A, FDFT1, FNBP1L, FOXF1, FUCA1, FYN, G6PD, GADD45B,
GALNT2, GCA, GCDH, GLCE, GLRX, GM2A, GMCL1, GNA11, GNAI2, GNG12, GOLGA7, GPD1L, GPN3, HEBP1, HECA, HIP1R, HPCAL1, HSDL2, HSPA1A, IDI1, IER3, IFI44L, IFI6, IFIT1, IFT57,
IGFBP5, INSIG1, ISG15, ITM2A, ITM2C, JPT1, KAZN, KCTD12, KCTD5, L1CAM, LBR, LEF1, LEPROTL1, LIMA1, LIPA, LPIN1, LRCH4, LRRN3, LTA4H, MAGEB2, MAPKAPK2, MARK4, MAST3, MDH1, MGST3,
MKNK2, MLEC, MLF1, MLXIP, MNAT1, MPC1, MSMO1, MT1E, MT1G, MT1X, MTUS1, MYBL1, MYH10, NHERF1, NME7, NMT2, NOLC1, NOSIP, NRGN, NUP93, NXN, OAT, OPN3, OSBPL8, PALLD,
PCMT1, PCYOX1L, PDE6D, PDPK1, PEG10, PEX3, PFKM, PIK3R4, PLA2G15, PLAT, PNMA2, POLB, POLG2, POP5, PPARD, PPP1CC, PRKACA, PRKAR2B, PRKCA, PRSS3, PTPN1, PXDN, RAB11FIP1, RAB29, RAB5C,
RAD9A, RAP2A, RBP1, RGS10, RGS2, RHOB, ROGDI, RPS6KA1, RRP1B, RTN2, RTN3, S100A14, SCPEP1, SEMA3A, SERPINA5, SERPINB9, SERPINE2, SF3B5, SGCE, SGK1, SLC1A1, SLC24A3, SLC26A2, SLC9A6, SMARCD3,
SOBP, SPARC, SPIB, SRGN, SRPX, SSBP2, ST3GAL5, STK17A, STUB1, STXBP1, TAX1BP1, TBPL1, TEX2, TGFA, TIPARP, TKTL1, TLE4, TM7SF2, TMEM131L, TMEM41B, TNC, TNNT1, TOB1, TOR1B, TRAPPC4,
TSLIG3A, TSPAN13, TSPYL4, TUBA1A, TUBA4A, TUBB2A, TUBB2B, TUFT1, UBE2N, UCHL3, UCP2, VASH2, VCL, WASHC4, WDR47, WFS1, WIPI1, WLS, ZBTB18, ZFP36, ZNF277, ZNF331

Down-regulated or lower (248):
MZT2A, VEGFA, SUMO3, STEAP3, GBE1, STAG1, LRRC41, EXOSC8, WDR45, MAPK6, GAS2, AGA, HOXB2, ASPSCR1, TNS3, MFAP5, PTGER3, KRT19, TPBG, DCTD, STAT6, SINHCAF, COPZ2, GABPB1, PTX3,
CD93, SORBS3, YBX3, GATAD1, MPDU1, PRDX4, ZWINT, CLEC2B, NUP62, SPRY2, PMF1, DCLK1, APOL1, ZBTB20, HDGF, PHF11, CXCL3, KRT14, ID4, PRC1, TSKU, AKAP8, NBN, ZHX2, KAT6B,
APOBEC3B, HMGB2, ING3, UBE2C, ATF5, USP22, GSTO1, CCL2, TLK2, C1S, AQP9, EPCAM, EIF5, RGCC, PTPN12, MXRA8, AKR1C2, NMT1, CCL8, HOXB7, SPART, GZMB, TCERG1, CDK2AP1, UFC1,
PER2, C1R, GSAP, CREBBP, HMGA2, PCLAF, FOXM1, XPOT, SH3BGRL, SPARCL1, DNAJB2, CCDC91, CRYAB, ID1, WDR13, EREG, DYNC1I1, NFKBIA, SERPINH1, KHNYN, BHLHE41, ZBED1, PGLS, C2CD5, TLK1,
SLPI, BHLHE40, AK4, AUTS2, TIMELESS, POSTN, VTCN1, DUSP3, ECPAS, FKBP11, HEXA, MECOM, ATF1, PFDN4, FHL2, APOL3, SLC7A11, ADAM12, ISG20, RAB13, CLIC2, MLPH, EIF2S3, ITGBL1, GPNMB,
CXCL8, GUCY1A1, NXT2, CYTIP, NCOA2, SLC3A2, KRT17, GGH, RTP4, MSMB, GPM6B, KYNU, LTF, TP53, CBR3, GLUL, OBSL1, MICALL1, LANCL2, ADI1, ASPN, VGLL4, KRT5, STEAP1, NSMAF,
RIPK2, SUV39H1, DUT, DDB2, TP53I3, CYREN, RELN, AKR1C1, NID1, SORBS2, UBE2E3, STC2, COMT, FOSL1, PIGP, ALDH3A1, PON2, KEAP1, YEATS4, CFB, NFKB1, LOX, SHMT2, JCHAIN, HOXA10,
VWF, CXCL9, NEK3, MEPCE, DKK1, TNFAIP6, TYMS, TMED1, CCND1, NETO2, ELF4, ALCAM, RBMX, EWSR1, PUF60, ECT2, PIGB, IFI35, PLBD1, RCN1, JADE2, CCNB2, RGS5, PIR, TFF1,
CYP1B1, EGFL6, RBM3, CALB1, ZFP64, FMOD, SREK1, NAXD, FAS, KRT15, CEBPD, IDO1, HSPA6, AGR2, ST7, N4BP2L2, CTSS, SPR, SOX17, ALDH5A1, TNFRSF17, FBXW4, CASD1, SPAG7, MDK,
BEX1, DRAM1, THBS4, ANP32B, IRAK1, MCM5, XBP1, NMI, SLC7A1, RCC1L, SLCO4A1, GPX2, SLAMF7, PLK1, TRIM29, GSTT1, SENP6, COL3A1, SLCO1B3, OGFOD3, MYC, DIAPH2, MCTP1
